Silenced gene: ZNF333
Species: Homo sapiens
Database: CM4AI KOLF21J CRISPRi Gene Perturbation Atlas, Harmonizome

Up-regulated genes (245):
ABCA9, ACER1, ADAM20, ADRB3, ADTRP, AGT, AKAP12, ALKBH4, ALPK1, ALX1, ANKRD31, APOBEC4, ARHGEF15, ARRDC2, ARRDC5, ARSH, AZGP1, BIVM, BLNK, BNIP5, BTN1A1, BTNL2, C10orf67, C12orf42, C2orf66,
C3orf80, CALCR, CATSPER3, CCDC116, CCDC146, CCDC68, CCNB3, CCNL1, CD19, CD8A, CDK20, CELF6, CFAP61, CFAP97D1, CFB, CFHR4, CLDN14, CLDN22, CLEC18A, CLEC18B, CLRN1, COL17A1, CPA5, CPHXL, CRH,
CRX, CRYGA, CTSH, CTXN2, CYSRT1, DEFB109B, DEFB124, DGKQ, DIPK2B, DLL4, DMBX1, DNAH2, DNAI7, DNAJB13, DOK2, DSPP, DTX3, DUSP10, EIF4G3, EPO, FAM177B, FGF23, FITM1, FUT3, FUT6,
FZD1, GATA2, GCM2, GH1, GHRH, GIPC3, GJD3, GLYATL1B, GMFG, GPAM, GPAT3, GPBAR1, GRHPR, H2AC19, H4C12, H4C14, H4C15, H4C3, HEPACAM, HEXIM2, HFM1, HGF, HHEX, HLA-DPA1, HMGB3,
HNRNPH3, HORMAD2, HS3ST6, HSD17B13, IDI2, IGFL3, IL1RN, IL31RA, IL4, INTS6, IQCF3, KCNMB2, KCNV2, KIAA1755, KIF19, KL, KLF1, KPNA7, KYNU, LILRB3, LIN52, LITAFD, LPA, LRP2, LRRC19,
LRRTM2, LY6H, MAGEA2B, MAJIN, MEGF10-DT, MINDY4B, MORN5, MRGPRX3, MS4A15, MSL1, MYPN, NDRG1, NFE2L1, NFILZ, NIPAL4, NKX3-1, NLRP1, NLRP6, NPPB, NTHL1, NTRK2, NTSR2, OAZ3, ODAD2, OIT3,
OOSP3, OOSP4A, OPN1SW, OR11A1, OR14A16, OR14A2, OR1C1, OR2A12, OR2A25, OR2A5, OR2B6, OR4D9, OR56A4, OR5A1, OR9G1, OSBPL11, OTUD6A, OXGR1, P2RX1, PCDHA1, PCDHB1, PCDHB8, PDZRN4, PECR, PIP4P1,
PKN3, PLA2G2C, PPARGC1A, PPBP, PRG3, PTGER3, PTH1R, PUF60, RAB30, RAPSN, RC3H2, RGSL1, RTN4RL1, S100A1, S100A14, SCEL, SCFD1, SCRG1, SERTM2, SFTPB, SHOX, SIM1, SLC17A2, SLC17A8, SLC30A10,
SLC39A5, SLC46A3, SLC6A4, SMIM17, SMIM29, SNTG1, SOSTDC1, SP7, SPATA3, SPX, STEAP4, SYTL3, TAL2, TBC1D2, TBX15, TBX3, TGM6, THNSL2, TM4SF4, TMEM213, TMEM52B, TMPRSS12, TNFRSF12A, TNFRSF6B, TOMM20L,
TP53INP2, TRIM32, TRIM60, TSPAN1, TSPAN32, TSPAN8, TUBAL3, TYR, UBQLN2, UTS2, VPS28, VTN, WDFY4, WDR83, ZAR1L, ZBTB14, ZFAND3, ZNF438, ZNF544, ZSWIM2
